Gene list: Plasmodium chabaudi_mouse_white blood cells (WBCs) from spleen_GDS2524_microbe:188
Species: Mus musculus
Database: Enrichr library Microbe Perturbations from GEO
Study: GDS2524
Set type: genes differentially expressed after infection
Resource: http://www.ncbi.nlm.nih.gov/geo/

Up-regulated or higher (409):
Arpc3 Psmc2 Hint1 Scand1 Hsp90aa1 Lgals3 Cycs Snrpd2 Rpl36a Uqcrh Sec61b Coxfa4 Ctsz Hmgb1 Fcgr2b Cks2 Igtp Rpl27a Tnfrsf4 Irgm1 Pdia3 Nudt21 Psmb9 Eef1b2 Tmem14c
Gm8225 Mif Rpl36 Got2 Rrm2 Cyc1 Psmd1 Lgals9 Ndufb9 Atp5f1c Atp5me Ppp1cc Eif3e Xbp1 Mdh2 Slc25a3 Chchd2 Cct5 U2af1 Hmbs Ppp1ca Psmd2 Ifi27l2a Ctss Plac8
Tfdp1 Birc5 LOC100044627 Ifitm3 Cox6b1 Atp5pb Ifi47 Ranbp1 Ndufa8 Ca1 Srgn Gm10221 Laptm4a Rpl22 Hspa5 Ube2s Blvrb Igkv12-46 Ighg3 Naca Rpl24 Snrpc Fbl Psmc3 Psmb3
Eif5a Sumo2 H2-T23 Tma7 Uqcrb Set Psmb6 Npm1 Gzma Snrpg AW112010 Ccna2 Ptma Tuba1b Ndufb8 Dek Uqcr11 Gm6402 B2m Pnp Cox8a Tmed2 Psmb4 Calr Eif3i
Ndufb6 Slfn2 Ybx3 Phgdh Psme1 Ywhae Eif2s3x Gm10709 Hspe1 Cndp2 Rpl27 Ddx39a Fen1 Ccnb2 Gm16374 Gm2710 Cox4i1 Tipin Eif3d Eif4h Bsg Hmgn2-ps1 Rpl14 H2ac23 Ighg1
Vdac1 Ppa1 Cxcr3 Plin2 Igkv9-120 Rhag Snu13 LOC100504949 Ppm1g Oaz1-ps Ddit4 Gbp2 Igkv4-72 H2az1 Iglv1 Rpl35 Mrps16 H2-K1 3930401B19Rik Ly6a Ctsc Morf4l2 Alyref Rps2 Aldoa
Rps26 Ahsp Psmb8 Chchd2l2 Sub1 Rab5if Hsp90ab1 Rpl14-ps1 Rack1 Rpl26 Lgals1 Fcgr4 Cks1b Ndufb11 Psme2 Timm13 Rplp0 Cox6c Pcna Mad2l1 Ybx1 Snrpb Mt2 Nme1 Rpl37rt
Mrpl12 Creld2 Rrm1 Rpl10 Fth1 Gmnn Hmgb3 Btf3 C1qtnf12 Hmgb2 Atp5mc3 Rpsa Csnk2b Lsm4 Psma7 Etfb Psma3 Cct6a Cct2 Mrpl30 C1qb Prelid1 Ube2c Rpl36al Nucleolin
Banf1 Pla2g7 Pclaf Uqcrc1 Mcm7 Ndufb7 Anp32b Nutf2 Atp5pf Ldha Eef1g Lilrb4a Atp5mc1 Rps12 Gstp1 Ccl5 Cox7a2 Gzmb Tpi1 Ran Ndufc2 Gpi1 Timm23 Ca2 Psmb5
Ctsd Gbp7 Polr2l Rbbp7 Sec61g Hspa8 Spcs2 Ighg Srm Tubb5 Rpl18 Uqcrfs1 Phf5a Rbm3 Cisd1 Rpl7a Ctse P4hb Rpl23a Rps23 Gars1 Ermap Hprt1 Rps27l Gm10335
Slpi Akr1a1 Cox7c Rexo2 Nhp2 Ostc Gm11847 Rpl10a Rtraf AU020206 Mcm5 Igkv4-55 Cfl1 Sod2 Rpl35a Iigp1 Snrpe Slbp Pnp2 Eif6 Tgtp1 Rpl28 GM3601 Ndufa11 Manf
LOC100503055 Mcm6 Rps17 Mki67 Mpeg1 Cox6a1 Tomm20 Atp5f1d Spcs1 Atp5f1a Ifi30 Rpl8 Ppib Psma2 Tk1 Txn1 Vcp Lsm3 Sdhd Ndufv2 Serpina3g Atp5mf Erh Anapc5 Saa3
Edem1 Selenoh Cdc20 Impdh2 Pebp1 Pomp Lgmn Igkv8-30 Eif4a1 Eif3g Pgk1 Ndufs3 C1qbp D17H6S56E-5 Paics Atp5pd Gm12508 Psma4 Nop10 Hmox1 Gm10269 Phb2 Top2a Ighm Psmd14
Esd Mt1 Psmd6 Cox5b Clptm1l Hspd1 Hsp90b1 Cdk2ap1 Micos10 Tomm6 Rpn1 Vdac2 Mcm2 Prdx1 Psma6 Rpl41 Eno1b Rpl3 Prdx2 Gzmk Jchain Eef2 Cxcl9 Ctsb Fabp5
Ahcy Psmd8 Eif3k Kars1 Igkv6-25 Ppia Rpl6 Sap18b Rpl31-ps12 Tkt Hmga1b Psmb10 Rpl34 Ndufa1 Ssr3 Ptpn22 GM19420 Gpx1 Atp5f1b Clic1 Cox5a Hnrnpab Snrnp27 Eif3b Slc25a5
Lrrc59 Stmn1 Pfdn6 Nme2 Rps13 Psmb2 Psma5 Cstb Tgfbi Cdk1 Psmb7 Sec11c Nedd8 Ly6c1 Sdhb Atp6v0c Gapdh Irf1 Ifi205 Pgam1 Txndc5 Gm13430 Chil3 Pkm Tcp1
Rnh1 Kpna2 Gimap4 Rpl11 Tomm5 Ssrp1 Ftl1 Eif3f Pou2af1

Down-regulated or lower (191):
Rac2 Trav9d-3 Lcn2 LOC630855 Ltf Itgb7 Hbb-b1 Wfdc21 Btg2 S1pr1 H2-Eb1 Cd74 Swap70 Cnn2 Shisa5 Srsf5 Dgka Arhgef1 Prkcb Ier5 Retreg1 Dusp1 H3f3b Lcp1 S100a8
Gm12481 Rpl17-ps9 Cd53 H2-Aa Ppp1r15a Ubb-ps Myo1g Adgre5 Ccnl1 Rpl37a Ly6d H2-Ob Rhob Lyz1 S100a9 Mbnl1 Ccr7 Cd37 Coro1a BC094435 Spib Lyz2 Limd2 Gdi1 Nr4a1
Saraf Btg1 LOC100503721 Selenop Ptpn6 Ngp Dusp2 Ankrd44 Hba-a2 Bach2 Mndal Tyrobp Mcl1 Rpl9 H3f5 Cd19 Ddx17 Rcsd1 Eef1a1 Lsp1 Gm4076 Igfbp4 Sh3bgrl3 Rnf167 Cytip
Rbm39 Selplg Smim14 Tmsb4x Pglyrp1 Zfp36 Tsc22d3 Cd79b Smad7 Klrd1 Lck Stk38 S100a11 Ypel3 Ifitm6 Camp Per1 Ablim1 Neat1 Jun Rpl13a Sun2 Rpl38 Rps24 Gga2
Eif1 Sash3 Rps21 Junb Scd1 Ets1 Vps37b Dtx1 Rpl17-ps10 H3f3a Rplp2 Rpl31-ps17 Nfkbia Cr2 Rps14 Dnajb9 Atf4 Plekha2 Dock2 Egr1 Atf3 Clk1 Ifrd1 Gm4354 Bhlhe40
Ezr Blk Fos Arhgap45 Rps29 Hp Fosb Ier2 Rgs1 Arhgef18 Jund Crip1 Rap1b Cd177 Arhgap4 Actb Cd83 Cd72 Rps27rt Igh-VJ558 Cd52 Ripor2 Rps4x Arhgdib Ncf4
Stk10 Ltb Anxa1 Ubc Uba52 Foxp1 Oser1 Plbd1 Mycbp2 Eif4a2 Rasa3 Rpl39 Emp3 Cd79a Tpt1 Macf1 Rps28 Il1b Fau Ddx5 Klf2 Gm5805 Flna Ighv14-2 Rps6-ps4
Stk17b Alox5ap Klf6 Ptprc Tmsb10 Plk2 Ms4a1 Laptm5 Rgs2 Hvcn1 Zfp36l1 Ppdpf Rps15 Cxcr4 Tnfaip3 Fcer2a
